Gene set: SEMA4D
Species: Homo sapiens
Database: Harmonizome dataset CM4AI KOLF21J CRISPRi Gene Perturbation Atlas
Description: sema domain, immunoglobulin domain (Ig), transmembrane domain (TM) and short cytoplasmic domain, (semaphorin) 4D.  (NCBI Entrez Gene Database, 10507)
Set type: gene perturbation
Association: gene-gene perturbation associations by differential expression of gene A following perturbation of gene B
Measurement: gene expression by RNA-seq

Increased expression (285):
CARD18, TMEM191C, PROB1, PERM1, KCNJ8, KCNJ1, ABCF3, FOLR3, SIGLEC5, NFAM1, GPR20, TAL2, SLC23A1, PECAM1, ZBTB42, TBX15, OSGIN1, SLC5A7, CHRND, GIP, PI16, LIPH, PLIN4, MAGEA8, FGL1,
EPPIN, TNNI1, ZNF467, CYB561D1, HGF, ARHGEF15, HAS1, RNF39, ITIH6, ITIH1, NMUR1, PRDM1, HES2, PNLDC1, UPP2, KIAA1755, RNASEL, PODN, TMEM221, EBI3, LDHC, GYS2, CYP27B1, ADAMTSL4, GUCY2F,
C3orf22, PTGER3, GNAT2, TNS4, SPNS2, KHDC3L, PSCA, SETSIP, ATOH8, MPL, THSD1, EYA4, CSRP3, LOC124900192, PNLIPRP1, MYH6, GIPR, CYP2C9, TMEM196, IMPG1, KCND1, F5, SDR16C5, FAM107A, MYO18B,
COX8C, GPR87, HBG2, SPATS1, CCN3, SAXO3, CATSPERT, CSNK2A2IP, CIMAP2, SPMIP7, SPMIP9, LY6S-AS1, REELD1, SPMIP8, C17orf114, DUSP29, TENT5C, EPOP, GTSF1, PLB1, CCDC17, MTNR1B, KLHL33, TMEM229A, OR2A5,
KLK1, RAET1E, ANGPT4, C7orf78, MS4A6E, RNF17, IL4I1, TMEM225, LGALS7B, LCAT, MAG, RGS21, PGLYRP1, MS4A13, CLDN22, FOXI2, SPDYC, CCDC121, ADGRG1, C1orf162, ZIC1, CXCL16, SP140, LIX1, LILRA6,
B4GALNT1, NEIL1, SPEF2, UTS2R, PCDHGB4, MSR1, UFSP1, MRLN, CFAP47, OPRK1, DUSP28, ARL9, DUSP26, ITLN2, KMO, SPHKAP, IER5L, AMH, PRSS51, HSPB8, RORC, CABP2, LCT, RSPH10B2, PCDH10,
ADAM7, LIME1, HPX, SLC6A17, C2CD4D, PSKH2, TTC9B, ALDH3B1, GRIN3B, BPIFB1, ZCCHC18, MLIP, DPRX, CRYBB1, CRYBB3, SFRP5, DGCR6, PATE4, P2RX1, KLF1, COX6A2, NFE2, GPR149, MSMP, ANAPC2,
TGM1, EIF3CL, MSH4, SYTL5, PDE7B, RMND1, DNAH6, SERPINB8, AHRR, RDH16, PDK4, SLC36A2, SPINT4, MB, PLA2G5, NLRP7, LPO, SP140L, SLC51B, CSDC2, PSG7, POTEJ, FITM1, ACTR3C, PSORS1C1,
AOC3, SP100, NUTM2B, CARD6, TULP1, VTCN1, MT1A, GALNT15, GPR62, LAMP3, INSM1, LCP2, CYP2C19, PATE2, MMP3, VWF, ANO4, FZD8, LMOD1, TNFSF9, PANK4, PYGL, SCYL2, IGDCC3, SERPINI1,
CHODL, DNAJB14, ZNF334, NFATC2, POPDC3, SMARCA2, FAXC, SYT15B, EIF3B, FAHD2B, SYCP3, FBP1, ADAM11, NF1, ADAP2, GPR26, EEF1G, ITM2A, EPHB1, SHE, WBP1, FRYL, NUP85, NF2, ERRFI1,
GDF15, NMRAL1, REPIN1, KLHL8, UPF3B, PRPF38A, ZC3HC1, BBS4, KIAA0319L, HNRNPH1, POLG, RIC1, SLC12A8, CCND2, MGRN1, DUSP11, IMPDH2, RRP7A, XPO5, SPDYE17, SLC22A2, BAIAP2L2, ZC3H11C, PNCK, BMP1,
C9orf85, HSP90B1, CCAR1, ZBTB39, BCL2L13, SPMIP5, CYRIB, CAPN13, PROSER1, ZNF84

Decreased expression (123):
KLHL34, ARHGEF28, CSPG5, ABCA2, KLHDC8B, TTLL11, GHRHR, TCTN2, DCLK2, TIGD3, CRYAB, ACKR3, MMRN2, REEP6, INHBA, GRHL3, KCTD4, SULT1C2, C4orf33, WFDC10B, AKTIP, CD36, TMEM61, FRAT1, GADL1,
HCFC2, KIFAP3, HAS2, EPHA3, PARVG, NHLH1, CD247, LGALS14, FAM86B2, FBLN5, CERS3, XKR9, CCDC184, NANOGP8, SYBU, SLC15A2, RUNX1T1, FAM110B, JMJD6, RPRM, BCKDHB, RTEL1, ARID5B, C2orf68, FAM186B,
EPHA5, ENO3, RASIP1, PLCB4, KBTBD6, IFNLR1, RO60, BTN2A2, HNRNPF, TTC17, AJAP1, SLC35C1, GRHL1, STOX1, BNIP3L, PRKG2, ERV3-1, AAAS, MKNK1, IRGQ, OMD, LIPE, STX10, CENPT, CCDC9,
TMEM240, MAPK10, PAQR3, DEF8, PSIP1, RBM34, CCDC6, ZBTB4, LRRC39, THEM6, RASAL1, SLCO2A1, CHST7, TAGLN2, PNKP, HAUS7, CCNA2, WASHC1, WDR49, ZNF417, EIF2AK4, SEMA4D, ZBTB21, PAK5, COL26A1,
NR6A1, SDHA, BRI3, MLLT10, ZNF33B, SLC35B4, DHDDS, TMEM179B, PRTG, RYBP, CUZD1, CRK, ZFYVE28, TRAPPC14, INSIG2, GALNT16, YY1AP1, CDKN1A, INVS, ZFAND3, WRNIP1, CEMIP, NCOA5
